Organism: Homo sapiens
Source: Harmonizome dataset LINCS L1000 CMAP CRISPR Knockout Consensus Signatures
Set type: gene perturbation
Association: gene-gene associations by differential expression of gene A following perturbation of gene B
Measurement: gene expression by L1000 assay

Increased expression (250):
RGCC, LCN2, ANXA1, ATF3, HLA-DQA1, CYP4B1, DENND1B, KRT7, AZGP1, ASS1, INAVA, EMP1, KRT19, GPRC5A, BHLHE41, CXCL10, CTSZ, CD9, GLOD4, NVL, GADD45A, SFRP4, SNAI2, TFRC, H2BC5,
LEF1, ZFPM2, INHBA, LPAR6, CASP10, PON3, NXN, MZB1, NELL2, FN1, ARPP19, SCN3A, YBX3, NEBL, CHI3L1, CHAC1, PTK2B, CTSS, ESRP1, VEGFA, PEG10, NEFH, MMP12, S100A9, RCBTB2,
TMEM158, CFB, DNMT3A, CLDN7, ATP6V1C1, S100A8, DKK3, XIC, IFRD1, EXT1, H1-2, CLDN8, CXCL11, KPNA4, CTSK, PIK3CA, DCN, EGFL6, CLIC5, ZNF195, HTRA1, SPOCK2, ACP5, PTGER4, DNAJA1,
AZIN1, TFPI2, KRT15, PMAIP1, HSPH1, NR4A2, CEACAM6, SLC38A1, TRIB2, POU2AF1, ID4, CRABP2, MARCHF6, GOLT1B, EIF5, TNNT1, ITGAM, CCN3, FTH1, CEACAM1, CLEC2B, FXYD5, IPO13, CD44, ADORA2B,
PLA2G4A, RBM34, OPTN, TIMP3, PPP1R15A, HIRA, IVNS1ABP, CD38, CRK, CALB1, PDE4A, CRYAB, TARS1, CCNA2, HSPA4, NRIP3, DERL1, ZNF331, RIMS3, PLAUR, MMP7, YAP1, ARNT2, HSPA9, AEBP1,
SERPINB8, CCN2, PLBD1, STK38, STAM, UPP1, ZNF706, G0S2, ATF4, CLCA4, POSTN, KDM6A, ACTA1, LTF, CDH3, ITM2C, PELI1, MCM2, TAX1BP3, PLK2, EPCAM, SEMA3C, IFNAR1, ASPN, CEBPG,
MSMB, TTN, MICAL2, TNFRSF17, GBP1, AKR1B1, KRT14, PTPRC, LAMB3, JCHAIN, PCP4, IL7R, TRIP6, IFI16, MRPL13, RND3, SUPV3L1, CD52, SLPI, MLF1, TADA2A, HBEGF, ATP1A2, SULF1, TNNC2,
KRT81, YWHAH, PEA15, KLF6, PLAAT4, SATB2, EXPH5, H2AC6, HACD3, NAMPT, HSPA8, CCR2, P3H2, AMOTL2, CCL20, PDZD2, TFDP2, GADD45B, SCNN1A, PRUNE2, GPNMB, SC5D, CD177, CORO1C, SNX13,
SHB, HSPA6, AOC1, RAI14, MEST, JAG1, ZBTB10, MAPK1, ARG2, MME, SSX1, NCF2, ZIC1, FPR3, ITGA6, MYO1B, IRF1, RIN2, RAB23, ASNS, SCGB2A1, ZNF423, LEPROT, THBS2, PTN,
BAG3, MPC2, PRNP, CCNB1, RTN2, PDE4DIP, CXADR, PHLDA2, PSMF1, MAGEA4, CD14, OLFM4, CAV1, UBE2J1, KDM6B, RCAN2, SLC7A7, KLK10, AGAP1, ALOX5, DDX3X, CYP1B1, RALA, TNFSF10, EGR2

Decreased expression (250):
GAPDH, CLU, TFF3, TFF1, CEBPA, SNX11, IGFBP2, CXCL14, CST3, PROM1, P4HB, PTK2, CPS1, TESC, MBD1, DCXR, IMPA2, TFPI, SPINK2, MTUS1, NPY1R, LYZ, HAL, FASN, NAT1,
RPL36, ANP32E, RPS26, GMDS, SFXN3, PCYOX1L, TIMM22, STK39, SERPINB6, MAP7, HOXC6, RPS5, ALDH18A1, ATP5MC2, TCN1, ABCC4, PNKP, MEIS1, CRIP2, SESN1, LANCL1, CXCL12, SUV39H1, P3H4, RUVBL1,
SNRNP25, SNCA, ERLIN1, CHSY1, ALDH1A1, AGR2, TMT1A, LRBA, CCL21, SEC61A1, SFRP1, IMPDH2, TSPAN13, ERLIN2, NDUFA3, NR2F2, TXNIP, OLFM1, ADRA2A, AKAP7, AKR7A2, EIF4B, GSTM3, DNAJA3, ECI2,
MMRN1, ZNF185, EVA1B, LAGE3, FUCA1, RPS17, CCL19, ADGRE1, COX15, PURA, RPL29, GOLPH3L, HSDL2, SELENOW, RDH11, ANXA5, NME4, ELK3, TMED3, EIF4EBP1, GALNT10, LSM5, ATP10D, CHMP6, PIAS3,
ATP5MC1, NIT2, SYNGR2, PCGF2, RPL35A, AQP1, ADAM28, SIDT2, ATP8A1, NTS, ASF1B, RNASE2, ARHGEF10, PDCD4, DDB2, GLT8D1, SELENOP, CA12, SERPINA3, GREB1, TSEN34, NDUFB1, B3GNT1, SF3B5, SCRG1,
TWF2, SLC25A15, ERG28, COL9A3, RPL13A, RGS5, SACS, NRGN, TM2D3, HOXB6, CDH2, DYNLRB1, FLT3, ENO1, METRN, P2RY14, CTSG, ELOVL6, KCNE4, LIMS1, CDCA4, AKR1B10, TBCD, APPBP2, LMO2,
PFKL, GAA, CHMP2A, SLC75A1, ECE1, GSTP1, DDIT4, PLOD2, ATP6V0E2, GALNT11, DALRD3, CPVL, GNAI2, EFNB2, LYVE1, RPL13, CYFIP1, TNFRSF10B, LUC7L3, NPLOC4, XPO6, JAM2, HDAC1, RPS27L, UGT2B15,
SLC39A6, CXCL6, HBB, ACSL5, SLC46A3, GALNT1, AHI1, ILK, RPN2, TNKS, TSPAN3, LRCH4, LARS1, TBC1D16, ANKS1A, CCNF, POLE2, LYRM1, THOC7, TENT5A, MSX1, PIP4K2B, ZDHHC6, PTOV1, OGFOD3,
HNRNPA3, CHN2, PRC1, MARCKS, EVL, SHCBP1, BDH2, PLTP, NPY, AKT1, CASP2, CD36, PIGT, CFH, NDUFC1, CGA, PIK3C2B, PDLIM2, UGT2A3, MPHOSPH9, KRT10, SLC24A3, CASP7, NNMT, LY86,
VRK3, PFN2, HYOU1, PAFAH1B3, PLK1, UBL4A, KBTBD11, DAG1, PMEL, SAP30, SLURP1, GALNT6, ARL6IP1, ADGRG6, DSG1, WWP2, WDTC1, ASH2L, CNOT4, VPS72, AFF1, ACTB, ALDOC, FAM162A, FANCA

Gene set: RNF32
ring finger protein 32. The protein encoded by this gene contains two RING ring finger motifs. RING finger motifs are present in a variety of functionally distinct proteins and are known to be involved in protein-DNA or protein-protein interactions. This gene was found to be expressed during spermatogenesis, most likely in spermatocytes and/or in spermatids. Alternative splicing of this gene results in multiple transcript variants. [provided by RefSeq, Apr 2015] (NCBI Entrez Gene Database, 140545)
Link: https://ncbi.nlm.nih.gov/gene/140545
